ALDH5A1
Homo sapiens, CM4AI KOLF21J CRISPRi Gene Perturbation Atlas, Harmonizome

Up-regulated genes (228):
A3GALT2, ABCG8, ACTMAP, ADGB, AGPAT5, AHSG, AKR7A3, ANAPC2, ANKRD40CL, ANKRD62, AP2B1, APOBEC3H, APOL1, ARR3, ASCL2, ASCL5, ASGR2, ASPA, ATG3, ATOH8, ATP13A4, B3GNT9, BLOC1S4, C11orf86, C2CD4D,
C7, C8orf74, CACNA1S, CALML6, CCDC154, CCR3, CD6, CDH17, CELF6, CFAP43, CFAP45, CH25H, CKM, CLCNKA, CLEC10A, CLEC20A, CNGB1, CNTN6, CPA6, CPLX4, CSF1R, CSNK2A3, CST11, CTDSP2, CTXND2,
CYP27B1, CYP46A1, CYP8B1, DAO, DCAF12L2, DCC, DLX4, DNAH2, DNASE1L3, DOP1A, DPRX, DSG1, EBF2, ECE2, EID3, FAM161A, FAM177B, FAM209B, FAM221B, FAM81B, FAM90A1, FGF7, FGF9, FHOD3, FOXO3,
GAPVD1, GARIN1A, GATA1, GATA5, GBX1, GDNF, GGA1, GIPC3, GJB1, GJD2, GLIS1, GLYATL1B, GML, GORASP1, GPR17, GRAP2, GRM2, GSDMC, GTSF1, H2AC15, H2BC1, H2BC3, H4C1, HDGFL2, HMGCS2,
HPX, IL17C, IL1R1, IL7R, INHBB, ITGB2, IZUMO1, KCTD7, KLHDC7B, KLHL6, KLRK1, LANCL3, LCN12, LDLRAD1, LETM2, LIPH, LOC114841035, LOC124906010, LRRC71, LSM4, LY6G6C, LY96, MADD, MARCHF3, MEIOB,
MMP12, MPP2, MPPED1, MSRB1, MTTP, MYO16, MYOZ2, MYPN, NOXRED1, NPIPB8, NR4A3, NRP2, NSG1, NUMB, OLIG2, OR10A4, OR10A6, OR2A42, P2RX3, PANX3, PAX3, PAX8, PCDHB10, PCDHB14, PCDHB6,
PDCD1LG2, PDE1B, PENK, PHGR1, PHKG1, PKD2L1, PLA2G2A, PLAAT4, PLEKHG7, PMP2, POM121L2, PPIG, PPP1R3G, PRSS37, PTPRH, RAET1E, RBFOX2, RCN2, RGPD4, RHEX, RNASE11, RPA4, RPEL1, RS1, RSPO1,
RTL9, RTN4, S100G, SAG, SDR16C5, SELPLG, SERPINA5, SETSIP, SFTPB, SHISA7, SLC10A6, SLC22A8, SLC38A8, SLC4A1, SLC6A19, SLC7A13, SLC7A9, SLITRK1, SPAG17, SPATA9, SPEGNB, SPNS2, STARD13, TBC1D3I, TBX1,
TBXA2R, TERF2IP, TIPE2, TLCD1, TLDC2, TLK2, TM4SF19, TMEM191B, TMEM233, TMEM276-ZFTRAF1, TMEM74B, TNFSF18, TPPP, TRH, TRPC7, TRPM1, TSPAN19, UBE2L5, UBE2T, UBE2U, UPK1B, VSIG8, WNT3A, WRN, WTAP,
YY1, ZFYVE1, ZMYND15
